Gene set: Gain Atxn1-Cic Spinocerebellar Ataxia GSE108255 1
Species: Mus musculus
Database: Enrichr library RNAseq Automatic GEO Signatures Mouse
Study: GSE108255
Set type: genes differentially expressed between conditions of a GEO RNA-seq study

Up-regulated or higher (250):
2610042L04Rik, A930018M24Rik, AC139131.1, AC149090.1, Adat1, Adcy8, Agbl2, AI593442, Akap13, Aloxe3, Amacr, Ankrd50, Anks1, Hap1, Aplnr, Arhgap17, Arhgap39, Arid5b, Atp11a, Atxn1, Bag3, Bahd1, Barhl1, Basp1, Bbc3,
Bbx, Bcr, Bex1, Bmf, Bmp1, C1qa, C4b, Cables1, Cacna1i, Caly, Camkmt, Cand2, Castor2, Cavin3, Ccdc120, Ccdc142, Ccdc3, Ccdc80, Ccdc85c, Ccnd1, Cemip, Cfap96, Cfap99, Ch25h, Chd3,
Chrm2, Clic1, Cnksr1, Coch, Creb3l2, Creb5, Crlf2, Csf2ra, Ctdsp2-ps, Ctsz, Ctxn3, D630045J12Rik, Dact3, Dbt, Derl2, Derl3, Cit, Dmwd, Dnajc3, Dynll1, Dyrk1b, Efcab15, Ehd1, Eif2ak3, Erdr1x,
Eya2, Faap20, Fam171a2, Fancf, Fbf1, Fbxl2, Fbxw8, Fgd5, Fgfr1, Foxn3, Gaa, Galnt2, Galr1, Gas2l1, Gfap, Gm1043, Gm11331, Gm12895, Gm12896, GM17661, Gm20422, Gm20482, Gm21992, Gm28035, Gm6641,
Gpr17, Gprin3, H13, Hexa, Hs3st2, Hsd3b7, Igf1, Igsf9b, Il17d, Iqce, Iqsec1, Isoc1, Itgax, Itm2c, Itpkc, Itprid2, Jag2, Jund, Kcnb1, Kcnh5, Kcnq5, Khdrbs3, Klf12, L3mbtl3, Limd2,
Ltbp3, Ly9, Macrod1, Manba, Manf, Map3k20, Milr1, Mlc1, Mslnl, Msn, Mturn, Mxra7, Ncor2, Nfatc2, Nfix, Nfya, Ngfr, Arc, Notch3, Nr2f2, Nrg1, Ntrk2, Nudt18, Pabpc1l2b, Padi2,
Pappa, Parvb, Pax2, Pcsk1n, Pde1c, Pdgfd, Pet100, Phf2, Phldb2, Pid1, Pik3c2g, Pkig, Pkn1, Pld3, Plg, Pnma2, Pold2, Ppihl, Ppp1r26, Ppp2r3d, Ppp2r5b, Prkar1b, Prr16, Prrc2a, Ptpn13,
Pzp2, Rab11fip3, Ramp1, Rbm14, Rbms2, Rcc2, Rcsd1, Rell1, Rgma, Rgs20, Rhbdf2, Rnaseh2c, Rnf208, RP23-402O17.1, Ryr3, Scaf1, Scand1, Sco2, Scrt2, Sp5, Sh2d3c, Sh3pxd2b, Shc2, Siah3, Sidt1,
Sipa1l1, Sipa1l3, Ski, Slc39a12, Slc41a2, Slc60a1, Sln, Sorbs1, Srrm4, St6galnac5, Stat5b, Stk24, Sulf1, Syn1, Syn3, Synpo2, Tafa5, Taok3, Tceal7, Tcf3, Tead1, Tenm2, Tenm3, Thap7, Tmem107,
Tmem132d, Tmem160, Tmem179, Tnfrsf11b, Tnrc18, Trmt112-ps2, Tspyl3, Ttyh3, Twsg1, Tyro3, Utrn, Vars1, Vgf, Vstm2l, Vwa7, Vwc2l, Wbp1, Zc3h4, Zfat, Zfp365, Zfp516, Zfp703, Zfp704, Zic4, Zkscan17

Down-regulated or lower (250):
Sec61a1, Pde5a, Fgf7, Dgkz, Ostn, Nlrp10, Pkp3, Fam174b, Spns2, Wnt3, Pepd, Pogk, Chn1, Dennd10, Mtfr1l, Plcb3, Gnal, Pvalb, Ppp4r4, Kdsr, Btbd10, Hspa14, Ppp1r17, Sbk1, Lpgat1,
Prl2c3, Erg28, Ociad2, B3galnt2, Fgf11, Asph, Myof, Spag5, Gas7, Rgs8, Doc2b, Mgarp, Pcp2, Ptprm, Gas2l3, Dpp10, Fam131b, Abi2, Creg1, Cldnd1, Sdc2, Large1, Cyp27a1, Nab2, Cpeb1,
Syt6, Chst8, GM28048, Tfrc, Atl2, Pcp4, Prkcg, Plppr5, Zdhhc14, Actr3, Samd8, Dbndd2, Ndufs4, Plxdc1, Dipk2a, Fem1c, Septin7, Slc20a1, Ppp3ca, Ywhah, Cdc20, Hpcal1, Prkcd, Gdf11, Ppm1j,
Th, Slc9a3, Cystm1, Mrpl30, Ca8, Tspan11, Tmem123, Lrp8, Dipk1a, Nog, Rora, Lrrfip1, Corin, Sptssb, Zfpm1, Nab1, Kctd12, Trpc3, Igip, Stk17b, Mlph, Cep72, Ier3, Homer3, Reep2,
Nell1, Sybu, Jaml, Atf4, Arl3, Necab3, Pakap, Calm2, Higd1a, Itpr1, Gng13, Dmd, Paxbp1, Ipo5, Mtss1, Itgb1bp1, Dner, Cacnb2, Calb1, Rasgef1a, Grik1, Pde9a, Ccdc50, Il22b, Sycp1,
Polr3k, Ubash3b, Rtel1, Rasal1, Klhl4, Gabbr1, Strn3, Tmem64, Stac, Fgd3, Nsg1, Ier3ip1, Tollip, Slc12a3, Stap1, Rdh11, RP23-220F20.2, Strip2, Uqcrb, Kcna6, Anks1b, Garnl3, Cep76, Prmt8, Bend6,
Cck, Plpp6, Erp29, Uspl1, Cabp2, Eef2k, Tmem35a, Susd4, Ppp1r16b, Pde2a, Etl4, Tmem200b, Plekhd1, Tuba8, Dtd1, Wiz, Hacl2, Tpm2, Espn, Wsb2, Slc41a3, Shisa6, Gmppa, Pcsk6, Selenos,
Dap, Rhobtb2, Scn4b, Gsdme, Cfl1, Aatf, Cnpy1, Usp6nl, Gabbr2, Ppp1r1b, Far2, Apol8, Nup93, Gnai1, Grid2, Ttll5, Thap12, Atrnl1, Washc2, Erich5, GM13225, Dpy19l3, Fam107b, H2-D1, Bcar1,
Cyth3, Prkar2b, Kcnab1, Lhpp, St6galnac6, Aldoc, Pcdhac1, Rnf19b, Calm1, Smim13, Abhd6, Myo15a, Cep126, Spry3, Asb4, Tafa3, Ccdc106, Itpka, Icmt, Shank2, Atp2a3, Mdfi, Gpcpd1, Fam78b, Tmem41a,
Grid2ip, Fez2, Kitl, Faap100, Arhgap31, Bean1, Tmprss2, Gchfr, Dagla, Kcnh4, Cmya5, Trabd2b, Kcnip1, Id2, Rmdn3, Kcng4, Arhgef33, Lhx1, Psd2, Kcnmb4, Mtf2, Cstf2, Napb, Kcnip4, Inpp5a
